Set: ATP1B1
Organism: Homo sapiens
Source: Harmonizome dataset LINCS L1000 CMAP CRISPR Knockout Consensus Signatures
Set type: gene perturbation
Association: gene-gene associations by differential expression of gene A following perturbation of gene B
Measurement: gene expression by L1000 assay
ATPase, Na+/K+ transporting, beta 1 polypeptide. The protein encoded by this gene belongs to the family of Na+/K+ and H+/K+ ATPases beta chain proteins, and to the subfamily of Na+/K+ -ATPases. Na+/K+ -ATPase is an integral membrane protein responsible for establishing and maintaining the electrochemical gradients of Na and K ions across the plasma membrane. These gradients are essential for osmoregulation, for sodium-coupled transport of a variety of organic and inorganic molecules, and for electrical excitability of nerve and muscle. This enzyme is composed of two subunits, a large catalytic subunit (alpha) and a smaller glycoprotein subunit (beta). The beta subunit regulates, through assembly of alpha/beta heterodimers, the number of sodium pumps transported to the plasma membrane. The glycoprotein subunit of Na+/K+ -ATPase is encoded by multiple genes. This gene encodes a beta 1 subunit. Alternatively spliced transcript variants encoding different isoforms have been described, but their biological validity is not known. [provided by RefSeq, Mar 2010] (NCBI Entrez Gene Database, 481)
Link: https://ncbi.nlm.nih.gov/gene/481

Increased expression (250):
A2M, LUM, SELENOP, GJA1, COL3A1, ADAMDEC1, COL1A2, NR2F1, GLOD4, SPRED2, RPS4Y1, CCNF, TIMM22, COL6A3, FCGBP, SUB1, MARCKS, PLOD2, ALOX5AP, PSMD10, SCN3A, COL15A1, SPARCL1, MTUS1, COL6A2,
SERPINF1, CCDC86, SAMSN1, APOC2, TARDBP, VCAM1, NUSAP1, MPPED2, CD74, C1QA, TMEM158, PLAAT4, DNAJA3, C1S, CHN1, MBD1, FASN, TCTA, CXCL9, JCHAIN, ZDHHC6, LRIG1, ID4, CANX, CALD1,
SRC, RGS5, ENO2, VAV3, SPRY1, CCDC47, CXCL13, HNMT, ENPP2, GLUL, FOXF1, PGAM1, TNC, CROCCP2, POSTN, COPS7A, RNF167, TRIB2, OLFM1, CDCA4, GLDC, FABP7, PDE8B, LYPLA1, ASRGL1,
MAFB, TEX2, C1QB, SLC39A6, GANAB, MEIS1, HMGB2, ABCA1, RNASE6, BAMBI, UBE2E3, GLUD1, DIO2, HLA-DRA, SCUBE2, EDNRB, KAZN, PLPP3, PEG10, PSME3, MRPL3, HNRNPH2, B4GALT5, PDZRN3, SRGN,
KPNA2, DKC1, CELSR2, TIMP3, SEH1L, CTSK, LDB2, MKNK1, TBX2, SRSF1, MREG, PRP4K, RFC3, GALNT1, PRKAR2B, CDH1, AIMP1, POLG2, NANOG, IGFBP4, NOL11, EIF4B, NDUFA5, PCSK1, SLC1A3,
NXT2, TTC3, NAV2, MMP12, PFN2, PBK, SPTLC1, GPNMB, FUBP1, MARCKSL1, PFN1, RAD23B, FBXW2, TMT1A, PJA2, YWHAE, ITIH2, PDE4B, MAPT, DLG5, COPS4, HMGA1, TYROBP, KDM5D, PAK1IP1,
PLSCR4, RHOBTB3, G3BP1, BCL2, CENPE, SOSTDC1, ATP2B4, NEAT1, ABCE1, ARL8B, TSEN2, ZNF177, TMX4, FCER1G, TOP2A, GPRASP1, TOX, TCERG1, CHST2, CCNA2, TCEA1, RAB27A, UGT2A3, PITPNC1, PTCH1,
CAMK2N1, LRRC17, CX3CL1, RAD21, H2AZ2, KLRK1, DLGAP5, H2AZ1, YWHAZ, WDR7, BMI1, PRELID3B, LIG1, SLC66A2, OIP5, GPM6B, PRC1, ZEB1, DHRS11, TXNL1, NISCH, GZMA, CPVL, TSHR, SUMO3,
VAMP7, ISL1, CHGA, PDGFD, PTP4A1, CNOT7, EML4, GPD1L, HAT1, FGFR3, APMAP, TRAPPC8, PAXBP1, OXTR, UBL3, CEL, DOK5, ANP32E, TBX3, ALG8, FXYD6, RNPS1, FZD1, PMP22, MAD2L1,
H2AC8, CTNNA2, MXRA5, PBX3, IPO5, ATAD2, NME4, NNT, CTSG, ZNF395, MEIS2, LAMC1, STMN2, SLC25A36, TMOD1, DDX42, COL5A1, AGPAT5, PSMD3, CHPT1, MEN1, ATP5MJ, SETBP1, AKR7A2, CALR

Decreased expression (249):
CEACAM6, CEACAM5, ATP1B1, CD55, MX1, SCGB1A1, S100A2, TSPAN8, IFI6, ADO, TPPP3, UCHL1, PTK2, CXCL8, SLC12A2, F2RL1, ALDH2, TGFBI, AMIGO2, ALDH3A1, INHBA, GATA6, LAMC2, GSTA1, ISG15,
CXCL2, SLC7A7, S100A10, MECOM, CYFIP2, AGR2, ALDH1A1, DEGS1, ATF3, GAPDH, MICAL2, HBEGF, CSRP1, OAS3, RETREG1, ACOT9, IFI44L, SLC38A1, CNIH4, SERPINB1, CCN2, SPRR1B, ABLIM1, KLF6, TM4SF1,
TUBA4A, HTATIP2, CTTN, VAMP8, G0S2, CYP4B1, SPRR3, TSPAN1, GSTP1, CD9, TNFRSF21, MYO6, NCF2, ADGRE5, GPRC5A, LY6D, LAMB3, IFI27, POLDIP2, COCH, NFATC3, ALDH3B1, BPIFA1, PPARG, S100A11,
SERPINB6, ASS1, SFTPD, IRF7, CNPY3, OAS1, SPRR1A, CD52, FUT8, SPRR2B, PROCR, ABCA8, DSE, DNAJB2, EPS8, DHCR24, GULP1, CTSS, P3H2, MARCO, DKK3, HSPA1A, SFN, BMP2, MX2,
KRT14, AOX1, MYRF, OAS2, LIMCH1, SFTPB, CHAC1, PAPSS2, TUFT1, CDKN1A, SP100, KLK11, IER5, MDFIC, NVL, MDK, ALOX15B, SMAD3, FERMT1, SP110, ARHGAP29, EFNA1, ACSL1, INAVA, CNOT4,
PHYH, CEP15, CES1, FXYD5, FA2H, SPP1, EXT1, ME1, KYNU, LMCD1, CRISP3, AOPEP, RRAGD, HBB, SLPI, GLTP, S100A8, FOLR1, PDZK1IP1, MLF1, MAL, IFIT3, ABCC5, FZD2, SH3TC1,
FLRT3, CRK, HMOX1, CTSE, PLCB4, MEF2C, HMGN3, TP53I3, PMEPA1, MUC5AC, RHCG, HERC6, CAVIN3, TST, NDNF, NELL2, PIK3IP1, BLNK, IL1B, IFI44, CUX1, SPINT2, ADGRG2, ANK3, COL2A1,
AQP3, FDPS, SFRP4, IL6R, EDN1, ERCC1, PCSK6, TFPI2, TENT5A, SLC27A2, TRIM16, SLC35A3, ARID4A, ZKSCAN1, MMP1, DSC2, RIGI, ARG2, DRAP1, NDRG1, BCAS1, EPHA2, FILIP1L, KRT17, KRT81,
RAB29, DUSP7, FOXO1, UBE2L6, ETS2, C3orf52, PSMB8, SYT1, RGS3, THBS1, RRAD, ENPP4, FADD, CLDN1, ARHGEF28, TSPO, ABHD4, SAMHD1, DPYSL2, ATF4, HACD1, ECM1, LXN, CDCP1, TUBA1A,
SDC1, STK10, CFH, ALCAM, CD40, ECHDC3, ZNF721, FLII, CYTL1, BIN1, SORBS2, HSD17B12, S100A4, GAS6, KIAA0319L, MNAT1, GSTA4, PRELP, SERPINB3, ELOVL1, P3H1, CAPN2, IGFBP6, NFKBIA
